Organism: Homo sapiens
Source: Harmonizome dataset GEO Signatures of Differentially Expressed Genes for Gene Perturbations
Set type: gene perturbation
Association: gene-gene associations by differential expression of gene A following perturbation of gene B
Measurement: gene expression by microarray

Increased expression (257):
ABCG2, ABLIM3, ACAD8, ACAP2, ADIPOR1, ADM, AGMAT, AGR2, AKTIP, ANAPC13, ANXA1, ANXA9, AOC2, AP1AR, AQP1, ARFIP2, ARL6IP1, ARSJ, ART4, ASNSD1, ATP10B, ATP13A3, BAG1, BASP1, BFSP2,
BLCAP, C2CD2, C5AR1, CACNA1D, CALB1, CAMK2N1, CASP3, CD55, CD9, CEACAM6, CHCHD7, CITED2, CLDND1, CLIC3, CLN3, CNKSR1, CNOT8, CRMP1, CTAGE1, CYP1B1, CYP26B1, CYP2J2, DCTN4, DDAH1, DDX3Y,
DDX41, DHRS2, DLD, DNASE2B, DTWD1, DYRK4, EFEMP1, EIF2B5, EIF2S3, ELF5, EMILIN2, ENO1, EVL, FANCE, FAR2, FASLG, FBP1, FGFR4, FOXN1, FUT4, FXYD3, FZD6, GABPB1-IT1, GABRB1, GALNT12,
GALNT2, GATA2, GATM, GLG1, GLUD1, GNB5, GOLIM4, GPC5, GPNMB, GPR143, GPR88, GRB14, GTPBP10, HERC2, HIGD2A, HIP1R, HLA-DPA1, HNRNPH2, HRH3, HS6ST1, HSPA9, HSPB8, IL23A, IMPA2, INHBB,
ISG15, KCNE5, KCNV2, KCTD3, KDM3B, KIF22, KRCC1, KRT15, KRT24, KYNU, LAP3, LMCD1, LRRTM4, LTA4H, LY6D, MAFB, MAGEF1, MARCHF8, MBTPS1, MCOLN1, MFSD1, MGAM, MITF, MMUT, MOCS2,
MOGS, MRTO4, MSMB, MT3, MUC1, MYC, MYO5C, NADSYN1, NALF1, NDUFV1, NEFH, NEK3, NGFR, NIPAL3, NMD3, NMI, NPTXR, NR3C1, NRP1, NTAQ1, NUBPL, NUP62CL, ODAM, OR2F1, OSBPL10,
OVOL1, P2RX6, PABPC4, PCLAF, PDCD4, PDZD8, PERP, PGM1, PGR, PGRMC1, PHACTR1, PLBD1, PLK2, PMS2P2, PODXL, POLE3, PPCS, PPIE, PPM1E, PPP1R2, PPT1, PRELID3B, PRKD3, PRSS8, PTAFR,
PTGER4, PVT1, QPRT, QSER1, QTRT1, RAB17, RAB8A, RAI2, RASGRP2, RBM19, RBM22, RET, RFTN1, RHOB, RIN3, RIPOR2, RMND1, RPAIN, RPL14, RPL18, RPL39L, RPN1, RPP25, RPS25, RPS27,
RRP12, RSAD2, RSL24D1, S100A13, S100A4, S100A6, SATB1, SDC2, SELENOT, SGCE, SGCG, SGPP1, SH3YL1, SLAMF1, SLC25A46, SLC26A2, SLC27A2, SLC30A10, SLC38A1, SLC3A2, SLC7A5, SMPDL3A, SNRNP40, SNX16, SORL1,
SRSF7, SSBP2, STARD13, TAF5, TAT, TBP, TFEB, THOC5, TM9SF2, TM9SF4, TMC5, TMED2, TMEM38B, TNFRSF11B, TNFSF14, TNFSF8, TPRA1, TRIO, TSPAN3, TSPAN4, TTC1, TTLL3, TWSG1, TXNIP, UPK3B,
USP8, VASP, VDAC1, ZNF157, ZNF33B, ZNF440, ZNF609

Decreased expression (216):
ZNF592, TMEM177, TUBB2A, PXDN, EFNB2, CACNA1A, MXRA7, BPI, AKR1C2, DBN1, NPY, HCRTR2, NAV2, RORC, DUSP4, GFRA1, PDGFRL, ZNF8, HIP1, SLC6A14, TFPI, LAMA2, GPR87, UPF1, PFDN1,
TIA1, CYB5A, LIN7A, TSGA10, ATP8A2, WDR37, SPANXC, ZNF516, CLGN, PDZD7, H4C2, RALBP1, HGC6.3, ZBTB16, CLN5, FAM110B, GPM6B, RHOBTB3, RAB28, GTPBP2, NACC2, DTX4, ITGAE, NDUFB5, CRABP1,
MTMR2, FKBP11, SH2B2, NUPR1, RASGRP1, SETBP1, SDHD, RND3, NXN, MEOX2, PRKAR2B, MDK, XDH, MMD, BMP7, IGSF1, TMEM100, MYO3A, CCT8L2, CACNG2, OR10H2, GIMAP6, ZSCAN16, FBN1, SOX3,
KLRK1, ZNF587, ST3GAL5, MGP, GPRC5A, TRIM36, MID1IP1, AGBL3, GDF3, CRYBB1, GNS, MS4A6A, IL24, RPL23A, CA10, MYH10, PLOD2, INPP5B, KIF5C, BARX1, SAP130, PKD1, PMEPA1, PDZK1, LPGAT1,
SNAP91, CACNA1C, STX8, KIR3DL3, DNAJB12, RPRM, SDF2L1, PDIA4, OLAH, CFH, DERL2, SLC6A20, HLA-DRB4, CASP5, RAB31, LOC79999, EFHD1, NCOA1, EED, FOXJ2, TNFAIP1, SMURF2, UBE2H, ANKS1A, SCNN1D,
USP12, CES1, CDK5R2, CAMK2B, NRIP1, PALLD, PFKFB3, PLEKHO1, CLSTN2, TMSB10, SUSD5, PRSS23, CEACAM21, CDKN1A, MTSS2, CCDC69, TXNL1, VCL, SUZ12, CTSC, PLK4, MPDZ, GSTT1, KLK12, RAB40B,
ABCA12, MEIS3P1, PTPRJ, SH3BGRL, ATP5F1E, ITGA4, MOAP1, KDR, TNFAIP8, UBE3C, JAKMIP2, BRWD1, GCGR, GP6, RPL24, CRABP2, EPB41L2, SERPINA3, TANC2, APOBEC3B, SERPINE1, ABCC3, HOXD3, ENC1, FCRL2,
PPAN, PDC, RPL17, TRPV2, COQ3, CIC, PCNP, CALML3, PIK3R1, CA12, NUAK1, OSBPL2, ANGEL1, NR2F2, RPS3A, DDHD2, UBA7, CDO1, RPL36A, HSPA5, SOX4, HOMER2, SNTG2, TM4SF1, PRTN3,
KCTD15, MEGF8, MGC4859, TNFRSF21, CCL2, PLAAT3, VAMP2, COPA, ITIH5, MAP3K10, ESF1, SNX24, NAA15, KCNJ12, EGR3, ETV2

Gene set: XBP1_OE_GDS2861_60_human_MCF7 breast cancer cells
Study: GDS2861
Link: http://www.ncbi.nlm.nih.gov/geo/query/acc.cgi?acc=GDS2861
